IRAK4_knockout_41_GSE12124
Homo sapiens, Harmonizome dataset GEO Signatures of Differentially Expressed Genes for Kinase Perturbations

Study: GSE12124
Link: http://www.ncbi.nlm.nih.gov/geo/query/acc.cgi?acc=GSE12124
Set type: kinase perturbation
Association: gene-kinase associations by differential expression of gene following perturbation of kinase
Measurement: gene expression by microarray

Increased expression (300):
SRPX2, ATOX1, NMB, PIGX, SUB1, EMG1, LTBP2, PEPD, COQ2, PRKCE, TMEM38B, PTPN14, TCP11L1, UQCRFS1, CHPT1, SPTLC1, CDK2AP1, PFDN1, SLC25A5, EBP, BOLA2, CHCHD3, SLC44A1, ERO1A, COL6A1,
IRAK1, CCNI, POLR2D, STAG1, MPDU1, RPA2, POLR2F, FN1, SF3B5, HEXB, VAMP4, SDHB, RHEB, SNHG32, VDAC3, SPCS3, ANP32B, COL6A3, DARS1, YBX1, KPNB1, FTL, DYRK4, NCBP1, COMMD1,
PSMC3, SPA17, TPRKB, NDUFB11, NUBP1, OLFML3, RPLP2, CZIB, POP4, TRAPPC4, ECM1, PHPT1, PGRMC1, SLC35B1, GLO1, COX5A, POGLUT3, LSM5, NPC2, INPP5E, SNRPB, KHDRBS1, POLR3C, PCBP1, PHTF1,
SMUG1, SLC35A2, VKORC1L1, GPS2, DAD1, ACTR10, ALG9, S100A10, NGLY1, NUDC, MTX3, ASCC1, IPO11, ORMDL2, C12orf57, PCNP, SAR1B, UXT, EXOSC3, HOOK3, MAPK1, YWHAQ, MRPS18C, ATG3, RPL9,
CCT2, PHYH, COX8A, ILF2, ATP5MC1, NUDT3, GATAD2A, NAPG, ERCC1, LSM2, RAB28, ISOC2, MTR, HINT2, KGD4, C11ORF48, BANF1, ACVR1, CCT4, LIX1L, TTLL7, ST7, HSPA8, STK32B, AGPS,
HOXB5, ODF2, KRT10-AS1, ATP5F1B, SNW1, UCHL5, CRIP1, SCPEP1, FARS2, NOLC1, CALM1, GNPAT, HIGD2A, MED6, BOLA3, RCC1, CD109, MRPS30, GON7, GTPBP8, MAPK9, SPCS2, TFAM, TPP1, CCL26,
CD302, HTATSF1, LAMP1, SLC38A6, CPSF3, ZNF511, NDUFB5, CYBRD1, NDUFA8, CNOT10, PSMB2, HSD17B12, SNRPC, CYP4V2, ACADM, IMP4, SNIP1, MAGOH, DHFR2, SLC37A4, DPY19L4, AP3B1, FAM50A, NENF, NUP43,
COPS7A, EMP1, POLR2I, MSRA, SNRPA, MFAP4, CEP135, TNC, FBL, DAP3, NIP7, RBM28, CHCHD2, MRPL22, MAPKAP1, SVBP, GTF3A, PSAP, OSTM1, MRPL9, PIGH, PPP2CA, NRM, TMEM126B, RPA3,
MRPL13, MRPL30, SSR1, THRAP3, TMED2, SLC25A11, RAD23A, CCT6A, ARHGAP12, AKR7A2, GPNMB, SLC35A4, MRPL18, PHC1, BAALC, ATP5PF, SEC61A2, PPP2R3A, WDR70, NUP107, ASH2L, APEX2, ERH, MAD2L2, UTP4,
RANBP9, ELMOD2, TMEM119, PSMC1, UCHL3, ATG10, TTC5, MRPS31, TBC1D22A, ZNF524, GTPBP6, GALC, MRPS11, HPRT1, ANAPC5, ARL2BP, APP, MRPL51, VDAC2, FNTB, OTUD6B, ALG8, SUGT1, PROS1, WASHC3,
UCP2, CEBPZ, DBI, UBE2D4, GSPT1, KHSRP, ENO1, FAP, ARPC5L, NUP98, TICAM2, NDUFA12, NUDT8, RPS2, DDB2, AP3S1, FRG1, DGCR6, NUDT15, RNF138, NIF3L1, MRPL15, KIF5B, SCNM1, NSMAF,
REP15, DGCR8, PA2G4, GTF2F2, RCBTB1, DUSP12, RPN1, CIAO2A, MAGEF1, SRFBP1, MDH1, BPHL, ALDH16A1, RBM25, TXN, SERPINF1, CKLF, RPL26L1, XRCC1, BBS4, SNRPB2, POLE4, EPS15L1, ANKRD40, TAF1B

Decreased expression (300):
LMAN2, COX7A1, CARD19, SERINC3, HEBP2, KIAA2013, SORT1, TPM2, TAF7, CORO1B, NID2, CHMP2A, CTBS, MVP, SERPINB6, SERINC2, MFGE8, IGFBP7, RNF10, CYBA, EML2, FLOT2, RHOA, DDAH1, FBXL15,
EPN1, CHCHD7, FBN2, SUSD1, SMPD1, CNN1, HSPB1, TRAM1, CHRAC1, COL4A2, SOD1, ECHDC2, CAPN1, ARL8B, KATNIP, PSG4, ADAM10, NME3, GNAI2, SH3PXD2A, ZNHIT1, RPS27L, PERP, NPDC1, APEH,
DMPK, ZDHHC3, MALL, CAP2, CAPZA2, RFXANK, TP53INP2, PFDN5, SLC38A1, NADSYN1, CTXN1, F10, HES6, NDUFA7, PARVA, CA12, CRYAB, DPM3, RAB11A, FNDC4, RBPMS, MSH3, LITAF, RAB5B, IGFBP6,
CAB39, PPP1R2, GABARAPL2, PHACTR2, MAPK3, THY1, YPEL5, ETFA, PRAF2, CSNK1D, CHMP2B, ZNF226, DCTN6, HSPB6, WDR41, CAMK2N1, DDR1, AGA, RHPN2, REEP2, SH3BGRL3, TM2D1, CYP2U1, EXOC2, SDF2,
LOC389033, C1orf53, LMAN2L, ATP6V1D, LRRC8D, SFRP1, DNAJA2, LAMA4, STYXL1, NDUFS4, PON2, TST, FADS3, SLC2A5, NDFIP2, CDC42EP5, LY96, SURF1, H2AJ, C1QTNF5, SLC33A2, MAP3K11, BCAP31, NAALADL1, TCEAL4,
NLGN1, RGL2, CD81, GLB1, PNPLA2, PAPSS2, MANSC1, TGM2, ELL2, MAN1B1, PISD, NR1H2, NSFL1C, ADHFE1, SLC2A8, NCOA4, TAX1BP3, MYL9, CYB5R1, REEP5, EML3, IGBP1, SLC16A2, GNB1, ATP5MJ,
TMED9, NOL3, ARPC3, ALCAM, ZNF12, HERC4, ADD1, SLC9D1, ARIH2, SELENOM, KCNK1, MAN2B2, EFEMP2, NCKAP1, FAM89A, AVEN, CTNNA1, PLPP6, MEIS1, TIPRL, IGFBP4, DNM1L, TRAPPC1, RHOC, VPS33B,
GSTO2, ATP5IF1, MRPL49, PCBD1, LIMS2, TSC2, TSPAN9, SAP18, TNS3, KTN1, RPUSD1, RNF123, FLNC, TAGLN, DEXI, TNFAIP1, NDUFA3, BGLAP, LGTN, SHC3, LRP10, PPOX, LRPAP1, IRAK4, NCSTN,
TRHDE, KCTD17, QARS, CCDC6, PEBP1, UBE2E2, NRBP2, PLCB1, NEDD8, TPD52L2, TAX1BP1, SUCLA2, LASP1, KCNK6, TMEM9B, CUTA, PLD2, SNX1, FOXC1, IL13RA1, TSPYL5, CBX6, PEX16, DDT, WASHC5,
ABHD8, FKRP, TEAD3, PGK1, LTA4H, CTSW, IPO8, PDIA6, PDCD6, PLXNB1, CD46, CDC37, GULP1, MAPK13, RPL17, SIL1, CASK, UBE2Q1, DHRS1, CLN5, RRAS, SH3BGRL, MKRN1, FKBP8, GABARAPL1,
PPP1R12C, CYB5R3, CAPNS1, OAF, NUDT22, PLXNA3, GTF3C3, CAP1, TAF2, TSEN34, TGOLN2, RPS29, WDR13, ITGA4, UBE2F, TSPYL1, POMGNT1, PSMA5, PLPP5, XPR1, FSTL1, CD320, GNA11, PEX19, CSK,
COPB2, REXO2, MTCH1, ORMDL3, HIBADH, RASSF8, ELOB, SLC2A10, MSRB3, ATG16L1, ATXN10, RAB11FIP3, RABAC1, TSPAN14, SSU72, ITM2B, SUPT5H, B3GAT3, IK, COMMD7, C1orf54, MRPL52, LRRK1, RPL13, SLC44A2
